Gene list: EIF2AK4
Species: Homo sapiens
Database: Harmonizome dataset LINCS L1000 CMAP CRISPR Knockout Consensus Signatures
Description: eukaryotic translation initiation factor 2 alpha kinase 4. This gene encodes a member of a family of kinases that phosphorylate the alpha subunit of eukaryotic translation initiation factor-2 (EIF2), resulting in the downregulaton of protein synthesis. The encoded protein responds to amino acid deprivation by binding uncharged transfer RNAs. It may also be activated by glucose deprivation and viral infection. Mutations in this gene have been found in individuals suffering from autosomal recessive pulmonary venoocclusive-disease-2. [provided by RefSeq, Mar 2014] (NCBI Entrez Gene Database, 440275)
Link: https://ncbi.nlm.nih.gov/gene/440275
Set type: gene perturbation
Association: gene-gene associations by differential expression of gene A following perturbation of gene B
Measurement: gene expression by L1000 assay

Increased expression (249):
MAP7, ADIRF, AREG, AQP1, STXBP2, CLU, HOPX, NNMT, AKR1C3, XIC, CKS2, AMIGO2, CST7, CPA3, SPINK2, GJA1, SCGB1D2, VAMP8, ECM1, DAB2, DKK1, C1QB, SGK1, H2BC5, SPRED2,
SAT1, CLEC3B, TPSAB1, RNASE1, ZNF395, NPIPB3, ATP8B1, ZBTB38, FTH1, SCGB2A1, CXCL14, APOD, EFHD1, SRGN, NOTCH2NLA, PERP, HMGCS2, BCL2L1, HPGD, GUSBP3, TPD52, SLC38A1, TNS3, SCGB2A2, TPST2,
SLC30A1, ZNF721, NFATC3, MXRA7, C1QA, SNAI2, HSPB8, PRG2, RPS27L, RGS13, DNAJC12, IL18, SNRPG, VCAM1, IER5, SLC39A8, IL13RA2, ZNF652, ZNF160, ADGRF5, PAX5, OFD1, LIMS1, SWAP70, COX7B,
CXCL13, IRAG2, RFTN1, RND3, REXO2, FKBP14, SMURF2, ELOB, PPP1R16B, MICAL2, RIN2, DAAM2, GNLY, ABCG1, IKZF1, PLA1A, PIP, PDGFA, TSPAN13, SLC20A1, IFT25, SERPINE2, CTSW, VWF, PXDC1,
PDGFD, AKR1C1, MALL, CRYBG1, DYNLL1, HBD, LSM5, NPRL2, TARP, CA12, PPP3CA, COG7, CLIC2, STC2, CCL18, DUSP7, GZMA, HBB, HSPB1, MCUR1, PALLD, TXLNA, PLAAT3, COL4A5, FAM162A,
ANKMY2, TUFT1, ID1, JAG1, LOXL2, IPO13, GGT1, ITGB4, UXT, DIP2A, MYO1B, SCD, NPY, FIS1, GTF2H3, ALCAM, GNG11, GLA, TXNDC9, ENPP1, EZR, COX7A2, CTBP2, METTL5, FRZB,
MS4A1, WASL, GPRC5A, ARHGAP29, HAUS2, SH3BGRL, KLRK1, LITAF, PPP1R3C, ENPP2, SPOCK1, PTGDS, FAM107A, POLR1B, HGD, ERG, SLC17A5, NKG7, TENT5C, CPNE1, CCL19, MINK1, ATP6V1G1, PDE2A, ATP5IF1,
CD79B, PTPRCAP, DKFZP586I1420, NDUFB7, KRT20, MITF, LY75, WFDC1, ENC1, SFN, GSTO1, POP7, AGTR1, CRIP1, XAB2, TAOK1, MGST3, IFI27, APOLD1, RASGRP3, CEACAM6, DLX5, FSTL1, PLA2G7, RYBP,
UQCR11, AMACR, EAF2, TSC22D1, FUCA1, FCN3, SLC27A2, DUSP3, ZNHIT1, MYCN, RAPGEF2, SEC14L1, NDUFB8, COXFA4, TRIM8, BAMBI, TOB1, LPAR1, SULT1C2, PLPP1, PTK6, HACD2, MIR22HG, CLIC3, ENPP4,
CLC, GLUD1, TGFBR2, RGCC, CAPG, MAGEB2, DNASE1L3, VEGFC, CCNG2, PHF20, SIK1, PLEKHB2, ARHGEF2, ESR1, SLCO4A1, MIOS, EVA1B, CSF2RB, PFDN4, PLPPR1, STX8, FSCN1, SCAND1, ARL4A

Decreased expression (250):
RPS4Y1, SSBP2, NRN1, LGALS13, MX1, CALCA, IFITM3, RNPS1, AKAP12, MEIS2, ARID4A, LPAR6, NELL2, IFITM1, SFRP1, DDX11, MDK, NID1, NLGN4X, IFIT1, ALDH1A3, MDFIC, NUCKS1, DMD, SLC4A4,
NREP, LAMA4, PEG3, FXYD6, IFI44L, PLBD1, EIF5, ERAP2, IFI44, GPC3, NSG1, IFRD2, GAS1, ELOVL2, ST3GAL6, SYBU, CFI, C7, PAK1, SAMHD1, GNAQ, SVIL, SORBS1, PDZD2, CDH1,
ASH2L, PRMT1, DPYD, CSGALNACT1, HS2ST1, RAD23B, BAX, TSPAN8, IFITM2, C1R, IMPA2, SPON1, PRKD1, CASP1, PELI2, GBP2, GAS2, PRUNE2, PRKAR2B, U2AF1, ATP1A1, FZD6, SERPINF1, TRMT5, ENO2,
TSPYL5, C5AR1, PER3, TADA2A, TMED9, DHRS3, SERPINB9, TMOD1, LCP1, RCBTB2, GBP1, KDM5D, BNC2, NCAM1, CHST2, FGL2, PLN, FABP7, SELL, PNMA8A, COPS7A, PLP1, USP18, ARRB2, ZFPM2,
PACSIN2, STON1, GPR183, MAL, ATF3, MGP, VCAN, PTPRZ1, PDIA3, ASCL1, PLCB1, KLF6, AGTPBP1, HLA-F, EGR2, CLEC7A, CHEK2, SMCHD1, CXCL8, LMNB1, PRKCA, RLN1, LY6D, NIBAN1, ADGRL2,
SALL2, EMP2, PBX3, TPI1, SPTSSA, TRAPPC3, AURKB, PUF60, HERC6, CALCB, SUB1, FEZ1, C1S, GANAB, PDZK1IP1, PTN, AK4, H1-0, CSPG5, ACSS3, TNFSF4, MMP10, PXDN, PGAP1, IGFBP5,
CACNA2D3, EDNRB, LIG1, RARRES1, PRPF19, ERBB3, ANP32B, HNRNPA0, FHL1, NES, MX2, GAS7, PAFAH1B3, IDH2, SELENOW, GSTT1, TYRP1, MSL1, FCN1, LGR5, TUBA1A, AOX1, OGN, MOXD1, FHOD3,
RET, PTGS1, EFEMP2, TREM1, HSPA12A, DENND2B, PLEKHA4, BIRC5, APOBEC3A, KLHDC3, PCP4, SYK, STAT5A, NR2F1, HNRNPUL2, DOK5, IPO5, MEN1, COL1A2, TRIM36, FUS, DZIP1, PTP4A3, KLK8, DDX60,
CBS, ID4, ABCA8, SRPX2, BST2, CXCR4, PITX3, ARHGAP32, CLEC5A, APOL2, MAPK14, HLA-B, FLOT2, RTN1, ALG8, TNFAIP2, PCSK1N, FLOT1, AZIN1, AMPH, SCNN1A, TEAD4, ACAD8, ERLIN2, GPC4,
CHRDL1, SLC25A11, TRAF4, EIF1AY, QKI, NFIC, BCL2, ANK3, FLRT3, COL14A1, CPVL, B4GALT6, THAP9-AS1, GPM6B, OBI1, UQCRFS1, LRRC8D, PCSK5, ALB, RELN, DLST, EPAS1, ATP10B, TAF7, GPD1L
